AG-013608-6395
Homo sapiens, Harmonizome dataset CMAP Signatures of Differentially Expressed Genes for Small Molecules

Set type: small molecule perturbation
Association: gene-small molecule associations by differential expression of gene following small molecule perturbation
Measurement: gene expression by microarray

Increased expression (99):
- KCNV2 (potassium voltage-gated channel modifier subfamily V member 2)
- GAS7 (growth arrest specific 7)
- ANPEP (alanyl aminopeptidase, membrane)
- APOC1 (apolipoprotein C1)
- IGHG1 (immunoglobulin heavy constant gamma 1 (G1m marker))
- SLC16A3 (solute carrier family 16 member 3)
- CCL22 (C-C motif chemokine ligand 22)
- EXTL3 (exostosin like glycosyltransferase 3)
- ST3GAL6 (ST3 beta-galactoside alpha-2,3-sialyltransferase 6)
- MIER2 (MIER family member 2)
- RPL35A (ribosomal protein L35a)
- AGBL2 (AGBL carboxypeptidase 2)
- RAPGEF5 (Rap guanine nucleotide exchange factor 5)
- AQP3 (aquaporin 3 (Gill blood group))
- RAB40C (RAB40C, member RAS oncogene family)
- NUDT7 (nudix hydrolase 7)
- THNSL2 (threonine synthase like 2)
- MLXIPL (MLX interacting protein like)
- CPS1 (carbamoyl-phosphate synthase 1)
- PBXIP1 (PBX homeobox interacting protein 1)
- C10orf95 (chromosome 10 open reading frame 95)
- GGT1 (gamma-glutamyltransferase 1)
- ZC3H7B (zinc finger CCCH-type containing 7B)
- MUC3B (mucin 3B, cell surface associated)
- PRKAA2 (protein kinase AMP-activated catalytic subunit alpha 2)
- HUWE1 (HECT, UBA and WWE domain containing E3 ubiquitin protein ligase 1)
- DES (desmin)
- SP110 (SP110 nuclear body protein)
- DNAAF1 (dynein axonemal assembly factor 1)
- ITIH2 (inter-alpha-trypsin inhibitor heavy chain 2)
- ARHGEF38 (Rho guanine nucleotide exchange factor 38)
- RPS4Y1 (ribosomal protein S4 Y-linked 1)
- SH3GL3 (SH3 domain containing GRB2 like 3, endophilin A3)
- MAOB (monoamine oxidase B)
- SRF (serum response factor)
- UTRN (utrophin)
- SLC10A2 (solute carrier family 10 member 2)
- GOSR2 (golgi SNAP receptor complex member 2)
- ADAM29 (ADAM metallopeptidase domain 29)
- KHDRBS2 (KH RNA binding domain containing, signal transduction associated 2)
- PHLDA1 (pleckstrin homology like domain family A member 1)
- C6 (complement C6)
- NFKB2 (nuclear factor kappa B subunit 2)
- CDC42EP3 (CDC42 effector protein 3)
- LARGE1 (LARGE xylosyl- and glucuronyltransferase 1)
- HAPLN1 (hyaluronan and proteoglycan link protein 1)
- MGC2889 (uncharacterized protein MGC2889)
- ERC1 (ELKS/RAB6-interacting/CAST family member 1)
- SLC17A4 (solute carrier family 17 member 4)
- FABP2 (fatty acid binding protein 2)
- COLEC10 (collectin subfamily member 10)
- CDC42 (cell division cycle 42)
- SLC24A1 (solute carrier family 24 member 1)
- GP2 (glycoprotein 2)
- CFLAR (CASP8 and FADD like apoptosis regulator)
- MGAT5 (alpha-1,6-mannosylglycoprotein 6-beta-N-acetylglucosaminyltransferase)
- RASL10A (RAS like family 10 member A)
- TGFB2 (transforming growth factor beta 2)
- BATF3 (basic leucine zipper ATF-like transcription factor 3)
- MAP1A (microtubule associated protein 1A)
- SAFB (scaffold attachment factor B)
- AEBP1 (AE binding protein 1)
- EHD2 (EH domain containing 2)
- EPPIN (epididymal peptidase inhibitor)
- PCDH7 (protocadherin 7)
- FABP3 (fatty acid binding protein 3)
- AMPD1 (adenosine monophosphate deaminase 1)
- PI4K2A (phosphatidylinositol 4-kinase type 2 alpha)
- RANBP1 (RAN binding protein 1)
- CTSF (cathepsin F)
- BDKRB1 (bradykinin receptor B1)
- CARD14 (caspase recruitment domain family member 14)
- GP5 (glycoprotein V platelet)
- NR1H4 (nuclear receptor subfamily 1 group H member 4)
- GPR22 (G protein-coupled receptor 22)
- ANG (angiogenin)
- ADAM22 (ADAM metallopeptidase domain 22)
- SLC12A4 (solute carrier family 12 member 4)
- SLC34A1 (solute carrier family 34 member 1)
- SLC52A1 (solute carrier family 52 member 1)
- ARHGEF28 (Rho guanine nucleotide exchange factor 28)
- TAPBPL (TAP binding protein like)
- NPAP1 (nuclear pore associated protein 1)
- KRT37 (keratin 37)
- MMP25 (matrix metallopeptidase 25)
- TBX1 (T-box transcription factor 1)
- SPTA1 (spectrin alpha, erythrocytic 1)
- CT62 (cancer/testis associated 62)
- DGCR5 (DiGeorge syndrome critical region gene 5)
- CYP3A43 (cytochrome P450 family 3 subfamily A member 43)
- PTPRM (protein tyrosine phosphatase receptor type M)
- GJA4 (gap junction protein alpha 4)
- TBC1D2 (TBC1 domain family member 2)
- TEC (tec protein tyrosine kinase)
- REM1 (RRAD and GEM like GTPase 1)
- TRAV8-3 (T cell receptor alpha variable 8-3)
- CTIF (cap binding complex dependent translation initiation factor)
- CLCA3P (chloride channel accessory 3, pseudogene)
- XIAP (X-linked inhibitor of apoptosis)

Decreased expression (97):
- ADAMTS9 (ADAM metallopeptidase with thrombospondin type 1 motif 9)
- ADH1A (alcohol dehydrogenase 1A (class I), alpha polypeptide)
- APOL6 (apolipoprotein L6)
- ASGR2 (asialoglycoprotein receptor 2)
- C5AR2 (complement C5a receptor 2)
- C8orf17 (chromosome 8 putative open reading frame 17)
- CALML5 (calmodulin like 5)
- CAMK1 (calcium/calmodulin dependent protein kinase I)
- CCNJL (cyclin J like)
- CD79A (CD79a molecule)
- CD82 (CD82 molecule)
- CFHR4 (complement factor H related 4)
- CLDN10 (claudin 10)
- COL6A3 (collagen type VI alpha 3 chain)
- COX6A2 (cytochrome c oxidase subunit 6A2)
- CXCR1 (C-X-C motif chemokine receptor 1)
- DDR1-DT (DDR1 divergent transcript)
- DGCR5 (DiGeorge syndrome critical region gene 5)
- DNAI4 (dynein axonemal intermediate chain 4)
- DPF1 (double PHD fingers 1)
- DYM (dymeclin)
- EGF (epidermal growth factor)
- EN2 (engrailed homeobox 2)
- EYA3 (EYA transcriptional coactivator and phosphatase 3)
- FAM66D (family with sequence similarity 66 member D)
- FAT4 (FAT atypical cadherin 4)
- FRK (fyn related Src family tyrosine kinase)
- GABRB2 (gamma-aminobutyric acid type A receptor subunit beta2)
- GJA9 (gap junction protein alpha 9)
- GLDC (glycine decarboxylase)
- GMPR (guanosine monophosphate reductase)
- GNB3 (G protein subunit beta 3)
- GNG4 (G protein subunit gamma 4)
- GPR157 (G protein-coupled receptor 157)
- GRAP (GRB2 related adaptor protein)
- GRPR (gastrin releasing peptide receptor)
- H4C5 (H4 clustered histone 5)
- HPN (hepsin)
- IGLL1 (immunoglobulin lambda like polypeptide 1)
- IL11RA (interleukin 11 receptor subunit alpha)
- JMJD4 (jumonji domain containing 4)
- KCNA4 (potassium voltage-gated channel subfamily A member 4)
- KCNK5 (potassium two pore domain channel subfamily K member 5)
- KHDRBS3 (KH RNA binding domain containing, signal transduction associated 3)
- KLF13 (KLF transcription factor 13)
- KLHL25 (kelch like family member 25)
- LHX6 (LIM homeobox 6)
- LIN7B (lin-7 cell polarity scaffold B)
- LY86 (lymphocyte antigen 86)
- MAL (mal, T cell differentiation protein (MAL blood group))
- MAP2 (microtubule associated protein 2)
- MAP3K8 (mitogen-activated protein kinase kinase kinase 8)
- MNMIP1 (manchette microtubule inner protein 1)
- MYO15A (myosin XVA)
- N4BP2L2-IT2 (N4BPL2 intronic transcript 2)
- NAALAD2 (N-acetylated alpha-linked acidic dipeptidase 2)
- NIPAL2 (NIPA like domain containing 2)
- NIPSNAP3B (nipsnap homolog 3B)
- NME5 (NME/NM23 family member 5)
- NPFFR1 (neuropeptide FF receptor 1)
- NPHS1 (NPHS1 adhesion molecule, nephrin)
- PARP3 (poly(ADP-ribose) polymerase family member 3)
- PCDH11X (protocadherin 11 X-linked)
- PCDHGA10 (protocadherin gamma subfamily A, 10)
- PGR (progesterone receptor)
- PICK1 (protein interacting with PRKCA 1)
- PLPPR1 (phospholipid phosphatase related 1)
- PMCHL1 (pro-melanin concentrating hormone like 1 (pseudogene))
- PRAMEF10 (PRAME family member 10)
- PRB3 (proline rich protein BstNI subfamily 3)
- PSCA (prostate stem cell antigen)
- PWAR5 (Prader Willi/Angelman region RNA 5)
- PXDC1 (PX domain containing 1)
- RFX2 (regulatory factor X2)
- RIN1 (Ras and Rab interactor 1)
- RNF126P1 (ring finger protein 126 pseudogene 1)
- RNF185 (ring finger protein 185)
- RUSC2 (RUN and SH3 domain containing 2)
- SAYSD1 (SAYSVFN motif domain containing 1)
- SIPA1 (signal-induced proliferation-associated 1)
- SLC44A1 (solute carrier family 44 member 1)
- SLC66A3 (solute carrier family 66 member 3)
- SNTG1 (syntrophin gamma 1)
- SPRR1B (small proline rich protein 1B)
- SPTBN4 (spectrin beta, non-erythrocytic 4)
- SPTBN5 (spectrin beta, non-erythrocytic 5)
- TAS2R8 (taste 2 receptor member 8)
- TBX3 (T-box transcription factor 3)
- TMEM144 (transmembrane protein 144)
- TMEM158 (transmembrane protein 158)
- TMLHE (trimethyllysine hydroxylase, epsilon)
- TNFSF15 (TNF superfamily member 15)
- UPK3A (uroplakin 3A)
- ZG16 (zymogen granule protein 16)
- ZNF674 (zinc finger protein 674)
- ZNF747 (zinc finger protein 747)
- ZNF816 (zinc finger protein 816)
